Organism: Homo sapiens
Source: Harmonizome dataset CMAP Signatures of Differentially Expressed Genes for Small Molecules
Set type: small molecule perturbation
Association: gene-small molecule associations by differential expression of gene following small molecule perturbation
Measurement: gene expression by microarray

Increased expression (98):
- SSX1 (SSX family member 1)
- SKIL (SKI like proto-oncogene)
- NAG18
- ISG15 (ISG15 ubiquitin like modifier)
- PYGB (glycogen phosphorylase B)
- RAD52 (RAD52 DNA repair protein)
- LILRB3 (leukocyte immunoglobulin like receptor B3)
- PLSCR1 (phospholipid scramblase 1)
- ZNF93 (zinc finger protein 93)
- MX1 (MX dynamin like GTPase 1)
- WDR25 (WD repeat domain 25)
- ALG12 (ALG12 alpha-1,6-mannosyltransferase)
- GOSR2 (golgi SNAP receptor complex member 2)
- SDC2 (syndecan 2)
- SFRP5 (secreted frizzled related protein 5)
- EML2 (EMAP like 2)
- SEC61A2 (SEC61 translocon subunit alpha 2)
- CSF1 (colony stimulating factor 1)
- MBNL2 (muscleblind like splicing regulator 2)
- BCL2L10 (BCL2 like 10)
- VGF (VGF nerve growth factor inducible)
- THBS1 (thrombospondin 1)
- FADS3 (fatty acid desaturase 3)
- MX2 (MX dynamin like GTPase 2)
- FOXO4 (forkhead box O4)
- RUNX1 (RUNX family transcription factor 1)
- SLC48A1 (solute carrier family 48 member 1)
- RASAL2 (RAS protein activator like 2)
- HUWE1 (HECT, UBA and WWE domain containing E3 ubiquitin protein ligase 1)
- SH3TC1 (SH3 domain and tetratricopeptide repeats 1)
- OLR1 (oxidized low density lipoprotein receptor 1)
- OASL (2'-5'-oligoadenylate synthetase like)
- FTH1 (ferritin heavy chain 1)
- PARVB (parvin beta)
- FTH1P5 (ferritin heavy chain 1 pseudogene 5)
- PLCH1 (phospholipase C eta 1)
- USP2 (ubiquitin specific peptidase 2)
- DHRS12 (dehydrogenase/reductase 12)
- IRF4 (interferon regulatory factor 4)
- DNAH17 (dynein axonemal heavy chain 17)
- GPRASP1 (G protein-coupled receptor associated sorting protein 1)
- IFIT1 (interferon induced protein with tetratricopeptide repeats 1)
- KCNS1 (potassium voltage-gated channel modifier subfamily S member 1)
- GRM8 (glutamate metabotropic receptor 8)
- SLC2A8 (solute carrier family 2 member 8)
- RB1 (RB transcriptional corepressor 1)
- PICK1 (protein interacting with PRKCA 1)
- PPP1R12B (protein phosphatase 1 regulatory subunit 12B)
- SNRNP200 (small nuclear ribonucleoprotein U5 subunit 200)
- PIP4K2B (phosphatidylinositol-5-phosphate 4-kinase type 2 beta)
- SMAD6 (SMAD family member 6)
- CREM (cAMP responsive element modulator)
- SPTLC3 (serine palmitoyltransferase long chain base subunit 3)
- PPP1R2C (PPP1R2 family member C)
- GBP1 (guanylate binding protein 1)
- NOX1 (NADPH oxidase 1)
- PDE4DIP (phosphodiesterase 4D interacting protein)
- AXL (AXL receptor tyrosine kinase)
- MRC2 (mannose receptor C-type 2)
- DCT (dopachrome tautomerase)
- ING2 (inhibitor of growth family member 2)
- NOVA2 (NOVA alternative splicing regulator 2)
- POLL (DNA polymerase lambda)
- NR4A3 (nuclear receptor subfamily 4 group A member 3)
- SPOCK1 (SPARC (osteonectin), cwcv and kazal like domains proteoglycan 1)
- PPP2R5B (protein phosphatase 2 regulatory subunit B'beta)
- ZFYVE9 (zinc finger FYVE-type containing 9)
- FCAR (Fc alpha receptor)
- MCAM (melanoma cell adhesion molecule)
- BAIAP2 (BAR/IMD domain containing adaptor protein 2)
- BMPR2 (bone morphogenetic protein receptor type 2)
- KIR2DS1 (killer cell immunoglobulin like receptor, two Ig domains and short cytoplasmic tail 1)
- MAPK8 (mitogen-activated protein kinase 8)
- TYMP (thymidine phosphorylase)
- GPR183 (G protein-coupled receptor 183)
- KIF1C (kinesin family member 1C)
- PLEKHF1 (pleckstrin homology and FYVE domain containing 1)
- DOCK4 (dedicator of cytokinesis 4)
- KLF3 (KLF transcription factor 3)
- FGF20 (fibroblast growth factor 20)
- NR4A2 (nuclear receptor subfamily 4 group A member 2)
- SIPA1L1 (signal induced proliferation associated 1 like 1)
- ST3GAL2 (ST3 beta-galactoside alpha-2,3-sialyltransferase 2)
- AREG (amphiregulin)
- PLPPR1 (phospholipid phosphatase related 1)
- RIN2 (Ras and Rab interactor 2)
- KPLCE (KPRP N-terminal and LCE C-terminal like protein)
- INE1 (inactivation escape 1)
- RIMS1 (regulating synaptic membrane exocytosis 1)
- EFR3B (EFR3 homolog B)
- IRF9 (interferon regulatory factor 9)
- IFIT2 (interferon induced protein with tetratricopeptide repeats 2)
- DUSP4 (dual specificity phosphatase 4)
- AURKA (aurora kinase A)
- KYNU (kynureninase)
- GTF2A1 (general transcription factor IIA subunit 1)
- KHDRBS2 (KH RNA binding domain containing, signal transduction associated 2)
- CD38 (CD38 molecule)

Decreased expression (99):
ZNF37BP, MDM4, DGKG, KLHL28, QSER1, CTC1, OCEL1, CX3CR1, PDGFD, UAP1L1, MEFV, TUT1, FRS3, A4GNT, VPS9D1, CES3, SCD5, SLC9A1, RNF25, XKR8, CA5BP1, ZNF552, EGR2, ACADS, NKX3-2,
QPCTL, IQSEC2, ZNF816, CEP295, APOBEC2, WDR62, ZNF493, ZNF480, TM7SF2, GPR63, ZNHIT2, LAMP5, SNX29P2, PRKAR2B, MAPK10, LHFPL2, TRMT44, IL3RA, MMP3, HNRNPA3P1, GUCY1B2, H2BC15, OXCT2, FKBP9, TTLL1,
TBC1D19, RAMP1, PER3, PMP22, IFI6, STX11, H1-4, LOC257152, TMEM242, CHRNB2, HOXC8, ANKRD40, SH2D4A, ZNF225, EFNA3, NCALD, POM121L2, C3orf18, LGALS4, PHACTR1, PGGT1B, FCGR1A, SRPX, GRIP2, MMP9,
GNRH1, AMPH, HDAC7, PPP4R3B, PIP, EMID1, HSPA2, UBTD1, PODXL2, TNS2, SUV39H2, INO80D, CAMK4, ZC4H2, H2BC10, LRRK1, OLFML2A, LIMD2, VPS50, IL12RB1, NEUROD4, NPFFR1, CAMTA1, NSUN3

Gene set: hexetidine-2457
